# Transcriptome Analysis Lung Epithelial GSE83991 5

Organism: Mus musculus
Source: Enrichr library RNAseq Automatic GEO Signatures Mouse
Set type: genes differentially expressed between conditions of a GEO RNA-seq study

Up-regulated or higher (250):
Adgrg1, Esrp2, Spint1, Pnpla2, Cndp2, Chka, Krt18, Tfrc, Sftpc, Serpinb6b, Nkx2-1, Sdc1, Ldhb, Eps8, Cxadr, Bri3, Taok3, Tanc2, Adipor2, Acot7, Golm1, Hacd3, Ttll7, Lcn2, Atp1b1,
Acly, Acsl5, Azin2, Vamp8, Rbpjl, Abhd2, Arfgef2, Secisbp2l, Slc25a10, Sec14l3, Slc15a2, Slc6a14, Atp8a1, Wwc1, Gnpat, Chi3l1, Lamp3, Tnfaip1, Megf6, Grb14, Elmo3, Slc34a2, C6, Pfkfb4, Cystm1,
Nkd1, Acsl4, Trpm6, Arhgap44, Lyz2, Slc22a23, Alcam, Ccnd1, Il18r1, Cxcl15, Ctnnb1, Cebpa, Ccdc120, Nedd4l, Mthfd1, Tle2, Plekhb2, Tmem50b, Prnp, Sord, Etv5, Chsy1, Ca8, Hc, Cadm1,
Lamb3, Scp2, Ctsh, Anxa4, Avpi1, Llgl2, Pgs1, Anpep, Gsap, Lratd2, Sftpa1, Arl6ip1, Sftpb, Slc39a4, Tob1, Tgoln1, Ptgs1, Bcam, Acot1, Myo5b, F11r, Gclc, Tmem164, Dpp4, Fuca2,
Snx25, Camsap3, Ppp1r14c, Ppp1r16a, Rai14, Npc2, Prps2, Ttc7, Lamc2, H2-DMb1, Scnn1a, Me1, Nectin2, Rassf3, Mmp15, Plekhb1, Bltp3b, Met, Epn3, Rab27a, Scd1, Tmc4, Cpm, Snhg11, Tceal9,
Exosc7, Pgap6, Grk3, Erbb3, Atp11a, Brd7, Tmbim6, Aox3, Cdh1, Cyb5b, Lpin2, Lgi3, Baiap2l1, Mlc1, Slc12a2, Stxbp2, Il33, Irx1, Dpp9, Sipa1l3, Spint2, Ralgapa2, Atp6v0a1, Nucb2, Fabp5,
Scamp1, Stmn1, Epcam, Rtkn, Fasn, Matn4, Adam19, Slc31a1, Txnrd3, Atp6v1c2, Gprc5a, Specc1, Mapkbp1, Myo5c, Ank3, Mob3b, Pitpnm3, Epb41l5, Yae1d1, Sftpd, St14, Cldn3, Wdr6, Cldn18, Atp6v1a,
Pcnt, Ezr, Stard10, Niban2, Napsa, Acaca, Muc1, Gde1, Snx7, Cracr2b, Soat1, Tmem163, Slc39a8, Slc44a3, Elovl1, Ptprf, Nek6, Atp6v1b2, Krt8, Chchd10, Egfl6, Paqr8, Mal2, Cgn, Zdhhc3,
St6galnac2, Irx3, Gramd2a, Tmem243, Gpt, Fgf1, Myh14, Lpcat1, Pfkfb2, Glrx, Fgfr2, Patj, Myo1e, Atp1a1, Dcaf11, Lrrc8c, Sec14l4, Phaf1, Slc16a7, Lurap1l, Emb, Nhsl3, Abca3, Pon3, Emc6,
Dram1, Nectin1, Pi4k2b, Cat, Atp6v1g1, Aqp5, Cbr2, Rap1gap, Szt2, Ttc38, H2aj, Mbip, Ppp1r9a, Gstz1, Abcd3, Acoxl, Sptlc2, Mlph, St6galnac4, Iqgap1, Traf1, Ctsc, Wfdc2, Lrp2, Dcxr

Down-regulated or lower (250):
Gfpt2 Psap Galnt15 Lamc1 Nr2f2 Cavin1 Numbl Dpysl3 Glis2 Fcgrt Heg1 Arhgef10 Tmtc1 Selenom Smoc2 Lpar1 Gstm2 Fxyd1 Lipa Dse Rbp4 Arap1 Sfrp1 Mxra7 Fblim1
Cped1 Osr1 Pros1 Tgfb1i1 Calu Enpp2 Timp2 Thbd Kirrel1 Tubb6 Scara5 Thbs1 Ltbp4 Prrx1 Rasa3 Vat1 Tfpi Tmcc3 Lama4 Vcam1 Axl C7 P3h3 Tgfbr2 Cd302
Pcolce Chpf Arhgef25 Medag Olfml2b Serpinf1 Igf1r Hexb Fkbp9 Akap12 Igfbp5 Pgrmc1 Asap1 Ndrg1 Arhgef40 Fstl1 Pea15a Gabra3 Sspn Csf1 Ms4a4d Abca8a Dennd4a Ctsl Nid1
Pi16 Lama2 Gbp2 Lamb2 Lepr Col5a1 Pde4b Gpc3 Sirpa Tpm2 Zeb2 Cst3 Pamr1 Fmod Abca8b LHFP Rgl1 Epb41l2 Map4 Sgce Podn Abcc9 C2 Pid1 Bace2
Col14a1 Lamc3 Igfbp6 Cygb C1s1 Plat Col16a1 Slc29a1 Tnfsf12 Pkd1 Fkbp7 Ptch1 Zfta Gstm1 Adgrd1 Gsn Rhoc Htra1 Cald1 Mical3 Smtn Atp2b4 Col18a1 Ism1 Dact1
Cmtm3 Lsp1 Wnt5a Igfbp4 Pdzrn3 Plpp3 Sparc Fyn Tgfb3 Ecm2 Tgfbr3 Ppp1r12b Antxr2 Lum Bicc1 Dmpk Eml1 Rnd3 Twsg1 Il6 Sulf1 C3 Mr1 Vim Mustn1
Clec11a Myl9 Cerk Acta2 Sh3bgrl Meox2 Cd34 Efemp1 Ccn1 Igfbp7 Islr Fam114a1 Pmepa1 Col6a1 Icosl Pear1 Pdgfrb Crip1 Palm Itgb5 Trabd2b Ccdc80 Cpq Fgfr1 Id3
Myh11 Gpr153 Qsox1 Gria3 Htra3 Lix1l Sned1 Gm2a Ddr2 Zyx Hspg2 Fbln2 Col6a2 Scara3 Ntn1 Celf2 Adamts5 Sulf2 Fbln5 Flna St3gal2 Phldb1 Col4a6 Entpd2 Cdon
Zcchc24 Adgra2 Crtap Sema3d Poglut3 Ifitm3 Abi3bp Pam Pcsk5 Dpt Cxcl1 Tagln Lrrc32 Gas7 Dcn Cnn3 Ltbp1 Cpxm1 Mfge8 Aebp1 Tmem204 Stard9 Mical1 Col5a2 Nt5dc2
Steap4 Tgm2 Slit3 Hhip Fndc1 Emp1 Lamb1 Lgals3bp Peak1 Clec3b Flt3l Timp3 Slc43a3 Cfb Pmp22 C1ra Adamts2 Des Tuba1a Pkd2 Tpst1 Boc Ifitm2 Mmp14 Nlgn2

Study: GSE83991
